Organism: Homo sapiens
Source: Enrichr library HDSigDB Human 2021
Set type: gene signatures collected for Huntington's disease research
Resource: https://www.hdinhd.org/

Genes (22):
ADAM22 ASAP2 DDHD2 DYNLT3 EFR3A ENTPD4 EPS15 ESRRG FMR1 HIVEP2 KCTD9 NARS1 PEA15 PLCB1 PUF60 RCAN2 SCN1A SSR4 STK39 UQCRB VMP1 ZNF365

Gene set: PVALB Interneuron Gene Module M17 From Cerebral Cortex PMID18849986
Study: PMID:18849986
